# A549 AURORA A INHIBITOR I 10UM 24H

Organism: Homo sapiens
Source: Enrichr library Sciplex Drug Perturbation Signatures 2025
Set type: genes differentially expressed after treatment with a drug or compound
Resource: https://jaspar.elixir.no/

Up-regulated or higher (499):
AATF, ABHD2, ABHD3, ABHD6, ABLIM1, ABTB3, ACAD10, ACER2, ACSL3, ACTN1, ACTN4, ACYP2, ADAM10, ADAM15, AGR2, AHNAK2, AK1, AKAP13, AKR1B1, AKR1B10, AKR1C1, AKR1C2, AKR1C3, ALCAM, ALDH3A1,
ALDH3B1, AMIGO2, ANKRA2, ANKRD50, ANXA1, ANXA5, APLP2, APTX, ARHGAP18, ARHGAP24, ARHGAP42, ARK2N, ARL6IP5, ARRB2, ASAP1, ASCC1, ASH1L, ATAD1, ATIC, ATP2B1, ATP5F1A, ATP5MF, ATP6AP2, ATP6V0D1, ATP6V1A,
ATP7A, ATP8B1, AXL, B4GALT5, BASP1, BAX, BAZ1A, BAZ2A, BCAS4, BCAT2, BOP1, BORCS5, BRD3, BSG, CADM1, CADM2, CALM2, CALR, CASTOR2, CATSPERG, CAVIN1, CBR4, CCAR1, CCDC57, CCDC88A,
CCNG1, CCNI, CCT7, CD151, CD2AP, CDH2, CDPF1, CEACAM6, CEMIP2, CENPB, CEP83, CHFR, CHST11, CLINT1, CMIP, CMTM8, CNNM2, COA7, COL26A1, COL4A5, COL4A6, COPA, COXFA4, CPM, CSDE1,
CST3, CTNNA3, CTNND1, CTSB, CTSL, CWC27, CYB5B, CYFIP2, CYP24A1, CYTH3, DAD1, DCTN1, DDB2, DDHD1, DDI2, DDRGK1, DDX3X, DENND1A, DNAJA1, DNAJC1, DNAJC10, DNM3, DOCK3, DOCK4, DOCK5,
DSPP, DST, DYNC2H1, EFR3A, EIF2AK2, EIF4B, EIF4G1, EIF4G3, EIF5B, ELL2, EMC6, EMP3, ENAH, ENO1, EP400, EPAS1, EPB41L4A, EPS8, ERBIN, ERC2, ERCC8, EREG, ERGIC2, ERN1, ESYT1,
ETFB, ETNK1, EVA1C, EXOC6B, EYA4, EZR, F2R, FADS2, FAM107B, FAM13A, FAM13B, FAM168A, FARP1, FASTKD1, FAT1, FDXR, FER, FEZ2, FGD4, FGD6, FGFR1, FLNA, FLNB, FMN1, FMNL2,
FNDC3B, FOCAD, FOXN3, FRAS1, FRMD5, FRYL, FTH1, FZD9, G3BP2, GCC2, GCNT3, GDF15, GM2A, GNA12, GNAQ, GNB5, GNG12, GNPTAB, GOLGB1, GPC1, GPC6, GPCPD1, GPHN, GPR107, GPRC5A,
GPS1, GPX2, GPX4, GRB2, GSTP1, GTF2E2, GTF2F1, GUCY1A2, H1-10, HARS1, HDLBP, HIVEP2, HMGA1, HMOX2, HNRNPA1, HSP90AB1, HSP90B1, HSPA4L, ID3, IDH1, IFT88, IGF1R, IGFBP4, IKBIP, IMMP1L,
IMMP2L, INO80D, INTS10, ITFG1, ITGA2, ITGB5, ITPA, JAK1, JAKMIP3, JUP, KANSL1, KCNQ3, KDM5A, KIAA1958, KIDINS220, KIF27, KIF5B, KITLG, KLHL29, KRT18, KRT19, KRT7, KRT8, KTN1, LAMA4,
LAMB1, LAPTM4B, LARP4B, LDHB, LEPROTL1, LMBR1, LOC112694756, LOXL2, LPCAT3, LRPPRC, LRRC58, LTBP4, M6PR, MACROD2, MACROH2A1, MAGED1, MALT1, MAML2, MAML3, MAP2K6, MAP3K8, MAP4K4, MARCKS, MARK3, MBNL1,
MCOLN2, MDM2, METTL8, MFHAS1, MIPOL1, MKNK2, MLLT10, MPG, MRPL13, MRPL33, MTMR12, MYCBP2, MYO1B, MYO1E, NARS1, NARS2, NAV3, NBEA, NCOA3, NCOA7, NDUFA2, NDUFB3, NEDD4L, NFAT5, NFE2L1,
NHS, NIN, NLK, NMT1, NPAS1, NPAS2, NPEPPS, NPM1, NQO1, NRCAM, NRIP1, NUBP2, NUP62, OAZ1, OGDH, OSBPL9, P3H2, P3H4, PABPC1, PALLD, PAPPA, PARD3, PCNX2, PCYOX1, PDXK,
PFN1, PGRMC2, PHF14, PHLDA3, PHLDB2, PHPT1, PICALM, PIK3C2A, PKM, PLA2G4A, PLAAT3, PLCD3, PLCXD3, PLK2, PLOD2, PNKD, POLH, POLR2L, POLR3A, PPIB, PPM1E, PPM1H, PPP3CA, PRAG1, PRKCA,
PRKD1, PROC, PSMA3, PTBP3, PTEN, PTMA, PTPN3, PTPRJ, PTPRM, PUM1, RAB10, RBBP6, RBM20, RBM47, RBMS1, RBPMS, RERE, REV3L, RHOQ, RNF115, RNF213, RNFT2, RORA, RPL12, RPL18,
RPL27, RPL29, RPL31, RPL36A, RPL37A, RPLP1, RPS27, RPS4Y1, RTN4, S100A11, S100A6, SAMD12, SCAPER, SCARB1, SCLT1, SDC1, SEC24B, SEMA4D, SEPHS2, SEPTIN7, SFTPA2, SKAP2, SLAIN2, SLC12A2, SLC16A1,
SLC1A5, SLC25A12, SLC2A3, SLC35D4, SLC35F3, SLC38A1, SLC7A7, SLIT3, SLTM, SMYD3, SNRPB, SNX14, SNX24, SOAT1, SORT1, SOX4, SPATA17, SPIRE1, SPPL3, SPTBN1, SQLE, SQSTM1, SREBF1, SSH1, SSRP1,
STN1, STRBP, SUPT3H, SYNJ2BP, SYNPO, SYNRG, SYT1, SYTL2, TAC4, TAF3, TAGLN2, TANC2, TAOK3, TBC1D5, TBCE, TBL1X, TFPI2, TGFBR2, TGM2, TGOLN2, THOC2, TJP1, TLR1, TM7SF3, TMBIM6,
TMED3, TMEM131, TMEM135, TMEM33, TMEM41B, TMSB10, TNFRSF10B, TNFSF15, TNRC18, TNS3, TPI1, TRAM2, TRIM44, TSEN15, TSPAN14, TTC17, TTLL6, TXNRD1, UBAC2, UBAP1, UBE2H, UBL4A, UCP2, UNC45A, USP25,
VAV3, VCL, VEZT, VGLL3, VPS13C, VPS72, WASHC4, WDFY1, WDPCP, WNT7B, WWC1, XPR1, YARS1, YBX3, YLPM1, YPEL2, YWHAB, YWHAG, ZFHX3, ZFP36L1, ZMYND8, ZNF704, ZNFX1, ZXDC

Down-regulated or lower (499):
ABCC1, ABCC3, ABCC4, ACBD3, ACLY, ADAM17, ADAMTS10, AFF1, AGAP1, AGO2, AHCYL2, AHI1, AKT3, ALG8, ANAPC5, ANKLE2, ANKMY1, ANKRD44, ANP32A, ANXA2, ANXA4, AOPEP, APP, ARB2A, ARHGAP11B,
ARHGAP26, ARHGAP32, ARHGEF28, ARID1A, ARID1B, ARID2, ARID4B, ARIH1, ARL15, ASPM, ASXL1, ATAD2, ATE1, ATL2, ATXN2, ATXN7L1, B4GALT1, BCAS3, BCLAF1, BICC1, BICDL1, BIRC6, BLM, BLVRB, BMPR1A,
BMPR1B, BMPR2, BPTF, BRAF, BRCA1, BRIP1, BTBD7, BUB1, C5, CA12, CACNA1D, CAPRIN1, CCDC138, CCND3, CCNY, CCT4, CD109, CDC27, CDC42SE2, CDK12, CDK13, CDK5RAP2, CENPE, CENPF, CENPP,
CEP128, CEP170, CEP350, CEP89, CHD3, CLDN2, CLIP2, CLU, CMSS1, CMTM4, CNOT4, CNTNAP3B, COA1, COG7, COP1, CP, CPA6, CPEB2, CPEB4, CRADD, CREBBP, CRIM1, CSE1L, CSGALNACT1, CSNK2A2,
CSPP1, CTBP2, CTDSPL, CTPS2, CTSD, CUL1, CUX1, CYBA, DAPK1, DCAF7, DCBLD2, DCP1A, DDX27, DDX56, DHRS3, DHX33, DHX57, DIAPH3, DIPK1A, DLG1, DNAJC5, DNAJC7, DTL, DUSP16, ECPAS,
ECT2, EEF1D, EFNA5, EGLN1, EHBP1, EIF2AK1, EIF3M, EML4, EPB41L1, EPHX1, ERC1, FAF1, FAM177A1, FAM193A, FANCA, FANCI, FBXO11, FBXO17, FBXO42, FGA, FGG, FHIT, FIGN, FILIP1, FLVCR1,
FOSL1, FRS2, FTO, FUS, GATAD2B, GBE1, GCLM, GCNT2, GEN1, GFPT1, GIGYF2, GLE1, GLG1, GLYR1, GMDS, GNPDA1, GOLPH3, GOSR1, GPATCH1, GPATCH8, GPR39, GPRIN3, GRAMD1A, GSR, GSTCD,
GULP1, H2AZ2, HAT1, HLCS, HNRNPA2B1, HNRNPF, HNRNPUL1, HOMER2, HP1BP3, IER5L, IGF2BP1, IGFBP3, IGSF1, IL13RA1, INO80, IPO7, IPO9, ITFG2, ITGB1, IWS1, JMJD1C, KCMF1, KCNK5, KCNT2, KCTD20,
KDM4C, KDM5B, KHDC4, KIAA1549, KIF11, KIF13A, KIF14, KIF18B, KIF4A, KLHDC2, KMT2E, KMT5B, KNTC1, KPNA4, KYNU, LAMC1, LARGE1, LARS1, LGALS12, LGR4, LIMCH1, LIMS1, LIN9, LITAF, LLGL2,
LMNB1, LMNB2, LPAR1, LPGAT1, LPP, LRMDA, LRP1B, LRRFIP1, LRRK1, LSM14A, LUC7L, MAP3K2, MAP3K20, MAP4K5, MAPK8IP3, MAST2, MAVS, MED13, MELK, METTL16, MGLL, MIA2, MIS18BP1, MKI67, MLPH,
MLXIP, MOSMO, MPRIP, MRTFA, MSH3, MTCL2, MTUS1, MUC5AC, MUC5B, MUSK, MYADM, MYLK, MYO18A, MYO19, MZT2B, NAA25, NBEAL1, NCAPD2, NCOA2, NCOA6, NEIL3, NF1, NFATC2IP, NHSL1, NINL,
NOL10, NOP58, NPLOC4, NR1D2, NR2C2, NRP1, NSD1, NSD2, NSRP1, NT5C2, NUCKS1, NUDCD1, NUDCD3, NUP107, NUP205, NUP210, NVL, OGA, PACS1, PAFAH1B1, PAN3, PARD6B, PATJ, PBX1, PCDHB16,
PDE10A, PDE3A, PDE4B, PDE4D, PDE7B, PDE8A, PDS5A, PDXDC1, PER2, PHACTR4, PHGDH, PHKB, PHLPP1, PKN2, PLCB4, PLEC, PLEKHA7, PMEPA1, PNPT1, POLA1, POLK, POLR1A, PON2, PPARG, PPCDC,
PPM1B, PPP1R12A, PPP2R3C, PPP6R2, PRC1, PRKDC, PRR11, PSMD11, PTGES3, PTGR1, PTK2, PTPN12, PUM2, PUS7, R3HDM2, RAD54L2, RAI14, RANBP17, RAPH1, RARRES1, RASAL2, RBFOX3, RBL1, RBM23, RC3H2,
RCOR1, RFX3, RGS17, RHPN2, RIN2, RNF19A, RNF216, RPS16, RPSA, RRBP1, RSF1, RSRC1, S100PBP, SBF2, SCAF11, SENP5, SENP6, SEPTIN6, SERPINA2, SETD2, SETD5, SFPQ, SFXN5, SH3PXD2A, SHANK2,
SHLD2, SIK3, SIPA1L3, SKIL, SLC20A2, SLC23A1, SLC25A2, SLC35B4, SLC39A11, SLC7A11, SLC7A5, SMAD2, SMAD3, SMARCAD1, SMCHD1, SMG5, SMG6, SMIM44, SMURF2, SNAP25, SNRNP70, SNX6, SOS1, SPATA6L, SPATS2,
SPECC1, SREBF2, SRGAP1, SRPK2, SRRM2, SRSF10, SRSF4, ST6GAL2, STAT3, STRN, SUMF1, SUPT16H, SUZ12, SYAP1, SYNE2, TAF15, TAOK1, TBC1D8, TBX18, TCERG1, TCF12, TENT4A, TET3, TFCP2, TFDP2,
TFPI, THRB, THSD4, THSD7A, TLN1, TM4SF1, TM4SF20, TMCC1, TMEM245, TMEM65, TMOD3, TMPO, TNKS, TNPO1, TNRC6B, TOM1L1, TOP2A, TOP6BL, TOPBP1, TP53, TPD52, TPM4, TPX2, TRAP1, TRAPPC9,
TRIM37, TRIO, TRPC4AP, TSPAN4, TTLL10, TUBA1B, UBA2, UBE2G1, UBE2K, UBR3, UBR4, UBTF, UCK2, UGDH, ULK1, UNC93B1, URI1, USH1C, USP37, USP53, VPS13B, VPS13D, VPS35L, VPS54, VRK1,
WAC, WAPL, WDFY3, WDR62, WRN, WWC2, WWOX, WWTR1, XPO1, YEATS2, YME1L1, YWHAE, YWHAZ, ZBTB20, ZCCHC7, ZFAND3, ZFAND6, ZFR, ZNF146, ZNF148, ZNF280D, ZNF331, ZNRF3, ZZZ3
